Organism: Homo sapiens
Source: BioGRID ORCS
Library: Human CRISPR Library v.1.1 (CRISPRn, knockout, Cas9)
Format: Pool, negative selection
Genes scored: 17995
Analysis: BAGEL
Hit criterion: Score.1 (Bayes Factor) > 0.0
Study: Behan FM (2019), PMID 30971826

Hits (1404):
PRELID1, ACTR10, RPS20, TUBB, CDC7, SNRPB2, ERH, SUPT5H, RPS11, EPRS1, NSF, XAB2, VCP, UBL5, TUBA1B, TICRR, THOC2, TCP1, SS18L2, SRSF3, SRP54, SNRPG, SNRPF, SNRPE, SNRPD3,
SNRPD1, SNRPA1, SMU1, SMC4, SF3B5, SF3B3, SF3B6, SF1, SARS1, RUVBL2, RTF2, RPSA, RPS7, RPS4X, RPS3, RPS28, RPS27A, RPS23, RPS21, RPS19, RPS15A, RPS15, RPS14, RPS12, RPL5,
RPL37A, RPL34, RPL32, RPL31, RPL3, RPL26, RPL19, RPL18A, RPL15, RPA3, RGPD6, RGPD2, RAN, PUF60, PSMB3, PSMA6, PSMA3, PRPF38A, PRPF19, PREB, PRAMEF6, POLR3B, POLR2K, POLR2C, POLR2A,
POLD1, PLK1, PHF5A, PHB2, PHB1, PAFAH1B1, NUTF2, NPIPA5, SNU13, NARS1, CIAO3, MED6, MAD2L1, LYRM4, LCE1E, KIF11, IARS1, HSPA9, HARS1, GPX4, FAM86B1, EIF4A3, EEF1A1, DTL, DHDDS,
CTDP1, CSE1L, COPB2, CDT1, CDC27, CDC16, CCT4, CCNK, CCNA2, BCL2L2-PABPN1, AURKB, ANAPC10, ANAPC1, ABCE1, SRSF7, INTS9, EIF3B, SCFD1, ORC6, SRSF2, SF3A3, PSMA7, CDK1, RRN3, RPL23,
NAA50, LSM7, H2BC7, VPS25, RHEB, PSMD11, NUF2, RPL21, TRAPPC1, WEE1, PRPF31, HINFP, PCNA, RPL13, CDC45, TUBG1, GPN1, RPL7, RPL17, ABCB7, USP39, PSMC3, POLR2B, MFAP1, H2BC3,
POLR2D, SUPT16H, MARS1, CDC23, ECD, CCT8, BIRC5, TBC1D3F, RBMX, NCBP2, POLR2F, ARL2, DMAP1, YARS1, COPB1, PSMB2, CRNKL1, POLR3A, ISCU, PSMC4, PSMD3, GOSR2, CCT3, USPL1, TOP2A,
PRPF8, GTPBP4, DYNLRB1, GINS1, CHMP2A, SKP1, IMP3, UBA52, PFDN1, TRAPPC8, DDX56, SNUPN, PPWD1, PSMD6, TONSL, PSMA2, LSM5, EIF2B4, EIF1AX, UFD1, PPP1R12A, LSM2, CCT6A, MED14, FAU,
RPS16, YJU2, RSL24D1, RPL36, POLR2G, PAM16, PRPF40A, SF3B4, TRAPPC3, ACTL6A, RPL30, UBR4, PABPN1, WDR33, HNRNPK, KCMF1, EIF3F, EIF2B5, RPL23A, RPL27A, NUP93, ANAPC4, MED11, PSMB5, CTCF,
CHAF1B, RPL6, NAPA, TPX2, SUPT6H, RRM1, WDHD1, CIAO2B, SPC24, RPL24, SPOUT1, NUBP1, CTR9, RPL11, POTEM, TOP3A, U2AF1, STX18, DAD1, EFTUD2, GSPT1, EIF3A, AQR, MCM2, WDR43,
CLP1, KIN, KARS1, UBE2I, POLR1F, GINS4, ELL, CKAP5, MDN1, CSNK1A1, PSMA5, EEF2, RPS5, PPIL2, RANGAP1, BRF2, GTF3C1, PLGLB2, SART3, RPL10A, RIOK2, PRELID3B, TUT1, RPL13A, EIF2B2,
DDX47, RPS2, MCM7, LUC7L3, SNRNP200, ALG1, SRSF1, PSMB4, KAT8, GTF2E2, DONSON, RPLP1, PSMC5, PRKAR1A, RAE1, AARS1, RACK1, PSMD2, SLU7, RPAP1, SPC25, GTF2B, DCTN2, PSMD12, RPA1,
NPLOC4, XPO1, CDCA5, PNN, NUP133, LSM4, LARS1, ERCC3, QARS1, NSA2, ZBTB35, INTS11, IK, SPDL1, PSMB7, SDE2, NEDD8, ZCCHC9, TRAPPC11, SEC13, RPS18, VPS28, POLR2H, RPL7A, U2AF2,
LSM3, DHX37, KPNB1, DNAJA3, CDC26, RPL38, PSMA1, ELOB, RPL8, FBXO5, INTS7, CHEK1, CENPE, MED28, COPA, LONP1, HAUS1, RPS8, DCTN3, NIFK, SSU72, SOCS3, GRPEL1, COPS2, CIAPIN1,
RPL12, NCAPD2, NUS1, GINS2, SYS1, MED4, SNW1, ALG2, PSMC6, PRIM1, RPL22, PPIAL4G, FAM50A, CIAO1, MT1E, SACM1L, SNAPC3, DCTN6, TBCD, CDC6, TUBGCP2, NEDD1, POLA2, SEC61G, INTS4,
RBX1, COPG1, HAUS3, MAGOH, CDK9, SF3B2, HCFC1, RBM17, SGO1, NUP88, ALG1L1P, POLE, ESS2, NOP58, TIPARP, TUBGCP4, NSL1, NCBP1, MED22, SPCS3, SRSF11, IGBP1, HAUS4, SNRPB, ELAC2,
PFDN6, DYNC1I2, SAR1A, TARS1, TMED10, UBTF, SNRPD2, POLR2L, CDC25B, INTS2, RPS24, KIF18A, CDC123, INCENP, POLR3E, RBBP8, RRM2, TFIP11, SNRNP35, ICE1, VDAC1, MED21, TUBGCP3, NRDE2, RBM25,
NUP85, NCAPG2, RIOK1, ANKLE2, DDX18, TRNT1, MED31, BUD31, RAC1, EIF2S1, ANAPC2, HNRNPH1, CNOT3, CCT7, ETF1, RPS9, RPL18, RARS1, PPP1CB, DYNC1H1, CCT2, EIF3I, TERF1, DDX54, SMG1,
DDX10, KANSL2, COPS5, SF3A2, NKAP, RPLP0, RPL14, RPP38, BCL2L1, CDC20, PRPF4, COPE, COPZ1, TTC27, TOPBP1, WDR25, CDK2, PFDN2, CWC22, TRMT112, WDR75, POLR3F, LTO1, USP5, SIN3A,
COPS8, FDX2, FCF1, GARS1, DDB1, PRKRA, UPF1, DUT, PES1, BRF1, NCAPH2, CARS1, TXNL4A, NCAPG, EIF2B3, RRS1, EIF3CL, SMNDC1, SRP19, BORA, POLR2I, TSG101, KIF23, MEPCE, ZMAT2,
NOL6, RPTOR, MAK16, PPP1R7, FARSB, LCE2A, PRC1, POMP, PSMD7, THOC5, BUD23, ZNHIT2, RRP12, NDC80, PPP1R2, PHAX, MTOR, PSMD14, RNGTT, NUP155, NGDN, PNO1, SNAPC2, EIF2S3, DDX20,
RPS13, POLE2, CPSF3, H2BC9, SAP18, GNL3, MTREX, MASTL, SRSF10, CHAF1A, PSMB6, ALG11, MMS22L, INTS8, H2AC14, EIF4E, FARSA, ISG20L2, SEH1L, RPL36A, HNRNPA2B1, SNAPC4, YBX1, MIA2, SMG6,
NAA15, SFPQ, PSMA4, POLR2E, PFDN5, UTP20, GPS1, RABGGTB, WARS1, NUDT21, TIMELESS, ESCO2, MED27, DDX49, MCRS1, GTF3C2, EIF1, WDR70, SRCAP, CHMP6, OGT, TSR2, RCL1, TOP1, FAM32A,
DHX8, MZT1, SF3A1, EXOSC9, BRIX1, HEATR1, GRB2, CDC5L, CENPK, PDPK1, RNF113A, RPL35, GBF1, SMC3, MCM5, NOB1, MIS18BP1, NOP56, RPLP2, NOP16, TRAPPC2L, GOLGA6A, THOC3, ARCN1, BCCIP,
CDC73, XRCC5, PSMC1, TRAPPC2, TXNL4B, DHX15, MTBP, RSL1D1, POLD3, DHX16, NUP160, CUL3, TFDP1, WBP11, AKIRIN2, RPL35A, SLC7A6OS, KRTAP5-10, AURKA, ZPR1, TSR1, SSRP1, SKA1, KANSL1, GPKOW,
PSMD13, NCAPH, YPEL5, SMC2, EEF1B2, SPCS2, SETD1A, DPH3, CLNS1A, SKIC8, RPA2, ZNF407, RPL27, PPIL4, WDR36, TANGO6, PDCD7, FMC1-LUC7L2, NAT10, RBM14, ARFRP1, LCE1A, PCF11, TUBA1C, ORC1,
COG3, YEATS4, DCTN5, VCY, RBBP6, YAE1, ISY1, CCT5, ZNG1C, RPS6, ELOC, SON, SLC35B1, MED7, PLA2G10, HAUS7, POLR3C, GABPA, RFC5, SNRNP70, GTF2E1, DHX38, TTC1, CCDC59, ELP3,
ALDOA, USP7, GEMIN5, HAUS5, ACTR1A, MED26, UBE2C, SPRTN, ABT1, RASA4, GAPDH, BCAS2, PRPF18, BMS1, PSMD1, INTS5, PSMB1, GLRX3, SAP30BP, KANSL3, PRPF6, TRAPPC13, ESPL1, KRTAP9-4, RCC1,
INTS1, NRF1, NMD3, SNAPC1, CDK11A, HSPE1, LMNA, ITGB5, NPAT, LCE1F, SRRT, CENPC, COPS6, INTS3, BNIP1, DR1, THOC1, ELP4, TIMM13, EAPP, KRTAP9-6, UBA1, PGAM4, USP36, ETFRF1,
GTF2H1, THAP1, CUL1, UTP25, TUBGCP6, EIF5, USP37, RPL37, CDC40, CEP192, DCP2, PMPCA, PTPN11, NAPG, HAUS6, ATP2A2, ACTB, WDR55, CFAP298, ARMC7, PPP1R10, LTV1, CCNH, RABL2A, ZNF830,
H2AC17, ARIH1, HTATSF1, RNF20, DDX3X, VPS18, ZNF335, TRAPPC5, NOP2, PPP1R11, MPHOSPH10, ERCC6-PGBD3, VARS1, MYC, RMP64, 729574, USP10, ATP6V0C, URI1, BDP1, MCM10, GINS3, RNPC3, MLST8, PISD,
RACGAP1, SLC39A7, CHMP4B, ATR, XRCC6, PMPCB, EXOSC3, PRPF38B, KRTAP5-6, UBB, DNAJC17, LSM6, CRCP, DDX11, EAF1, TUBGCP5, U2SURP, NUP214, NOP14, RAD51, LAMTOR3, NDUFC2-KCTD14, SKA2, BANP, CPSF6,
TBL3, EIF3C, XRN2, ZNF207, MCM3AP, RFC3, OSBP, POLD2, INTS12, NDUFAB1, WDR3, RPL4, SNRNP27, SMC1A, MED29, ANAPC5, FOXF1, ZNG1A, NOL10, RPAP3, WDR12, LAS1L, NAA38, SRBD1, TMA7,
ZNF236, COG1, RRP7A, POTEG, GEMIN7, TRIAP1, FNTA, KRTAP21-1, CHD4, ZBTB11, DSN1, TTK, VIRMA, ZFX, DDX59, NUP107, RTF1, MED9, NCAPD3, AFG3L2, RPF2, GPN3, HNRNPC, LSG1, VHL,
PPP2R1A, NIP7, MCM3, DARS1, PDRG1, DUXA, SMARCE1, WDR5, EIF3D, THAP5, CTDNEP1, PSMC2, BET1, NELFA, DDX41, MIS12, RBMX2, UBE2L3, UPF2, RNF8, POLR1B, CACTIN, PRAMEF22, MED17, GPN2,
FZR1, GET3, RPF1, UTP6, PTTG2, COX7B, POLR1C, H2BC4, RBMXL1, MAD2L2, ARPC4, PLRG1, DHX36, CNOT7, SMARCB1, CHMP3, NVL, TMEM183A, RPL7L1, FTSJ3, COPS4, RPP21, IARS2, CTU1, NLE1,
GTF2A2, ARGLU1, UBE2D3, LCE2C, GGTLC2, HNRNPL, CPSF2, UBA6, FBXW11, NUP43, ACTG1, DHFR2, LIMS3, GTF2IRD2B, HSPA8, KRR1, ERVW-1, GTF2A1, TARDBP, DEXI, MED30, DDX24, UTP14A, RBBP5, WDR82,
RABGGTA, RPAIN, PSTK, SYMPK, FSAF1, CDC37, CDC42, TADA2A, GTF3A, NUMA1, CENPM, SMC6, FERMT2, RAB1A, SUDS3, KRTAP4-8, ZNF492, ATP6V0B, DENR, ATXN10, LCE2D, COX20, E2F3, CCNYL1, SMARCA5,
HAUS8, ISY1-RAB43, UBE2M, KNL1, TNPO3, RHOQ, CENPW, GEMIN6, CNTN1, POP5, AHCTF1, MCM4, RRP15, TAF1B, TGS1, OTOP1, SRFBP1, NBPF4, SDAD1, VBP1, RNF40, ACTR2, RBM39, NDOR1, PABPC1,
SPDYE1, RNPS1, SYVN1, CENPN, ARL1, DBR1, ATP6V1C1, VCX2, SLC9B1, NFYB, PCBP2, RAMAC, NUBP2, CTNNBL1, SEC61A1, DDX21, MRPL45, CDK7, PAF1, KIF20A, DDX46, AAMP, AK4, HAUS2, KAT5,
PAK1IP1, RANBP2, CMC1, NOPCHAP1, SMG5, NBAS, BARD1, GABPB1, DDX23, H2BC13, EIF3J, TAF1A, TBCC, SVBP, HMGB3, EIF3E, KIF4A, RPP30, HDAC3, ANAPC11, EIF6, YEATS2, SF3B1, RAD21, SKP2,
WTAP, NFS1, POLA1, CRCT1, DNAJC8, LCE2B, ORC4, DDX6, RPL26L1, POP1, ARHGEF33, RFC1, RFC4, DROSHA, FXN, PSMD4, SLBP, ATP6V1A, NOL9, ELP2, REST, DDX5, HNRNPCL1, PNPT1, PCBP1,
FOXM1, SUGT1, RICTOR, UNC50, CXXC1, CLASRP, SPAG5, RBM19, BRD4, KRTAP4-11, AK6, MT1B, SSX3, GTF2F1, EXTL3, CSTF3, NUP54, LIMS1, VTI1B, ADH5, DRD5, DHX33, H2BC11, PWP2, TAF1,
ZNF705D, EIF2S2, FAM86C1P, MOCS3, COG2, MIX23, HSCB, UBE2H, POP4, IPO7, PTPN23, COG8, AZI2, ALYREF, ZZZ3, DSCR4, SNAPIN, UTP18, DCTN1, RFT1, BANF1, MPHOSPH8, H2AC16, CHERP, IMP4,
TSEN2, ZMAT5, ABCF1, CSNK2B, RBM22, USP8, RPAP2, ACIN1, MCL1, UBC, TM2D2, CCDC86, CLSPN, NOM1, RPS19BP1, ANAPC15, BUD13, H2BC8, CEBPZ, RAD51C, AP3B1, PPAN, TIMM10, RINT1, SBDS,
SRP68, NUP205, DGCR8, NAA10, AP1S2, ELP1, FNDC3B, NOC2L, TAF1C, KRT86, NUP153, NUCLEOLIN, ORC3, EXOSC1, PTK2, HSPA5, ACTR3, SEC23IP, GTF2H2C, TSLIG1, BNIP2, DTYMK, PKN2, NFE2L3, SKA3,
HMGA1, FBL, LYRM2, KRT8, DNAJC9, KRTAP5-11, SSB, PPP1R8, USP17L5, HMGN1, METTL15, NHP2, AVPR1A, SRF, UTP11, DEFB129, CDS2, GGTLC1, ZC3H8, PARL, TBL1XR1, COX7C, TIMM44, VMP1, MRPS21,
RPS25, IFITM3, ATP6V1B2, PPP4C, MRPL34, NACA, SLC25A5, EGR2, AATF, MMS19, SSX4, ASIC1, CTU2, POTEJ, TUBG2, YTHDC1, DDX42, PDCL, TPR, COX19, UBE2NL, ICE2, UQCRH, ELP5, SYT15,
ZFC3H1, STX5, ITM2B, COG7, KRTAP5-8, TM9SF3, XRCC3, BIRC6, PRP4K, WDR1, AKTIP, POLR1A, ATP6V1E1, EFL1, EBNA1BP2, GNL2, SRP9, NOL7, EIF3M, LDHA, PDS5B, YJU2B, IPO13, MPHOSPH6, HYPK,
INTS6, PRAMEF5, ARPP19, KCTD10, IRAG2, BMF, GTF2F2, RBBP4, ARID2, MED10, WDR24, ATP5MF, CRKL, DDX27, TMEM184C, EIF5A, PSMG4, ATP6V0D1, DDX19A, H2AC12, UBA2, PDCL3, BRI3, APC, FAM204A,
MYO1G, DDX52, DNTTIP2, EIF1AY, ATRIP, CTAG1B, NMI, ILF2, NDUFB3, PRPF3, WNK1, ARPC2, SRRM1, NOL12, PTMS, TXNDC9, GEMIN4, WAPL, NUP62, DEFB118, NELFB, ARFIP1, FAF2, DMRTC1, EEF1G,
NPM1, RFPL4A, NUTM2F, SNRNP48, DYNLL1, AK2, RNF103-CHMP3, RFC2, PMF1-BGLAP, PRMT1, DEFB121, ANKRD34B, EXOC3, LTF, PGAM1, HOXA9, MAEA, EP400, SYF2, SFTA2, TAF7, PSG5, KCNJ9, CDCA8, ACTR3C,
PSMG3, RPL9, POTEF, H3C11, GOT2, PPP1R14B, CENPU, RRP9, ODF1, NOP10, FAM91A1, AP2S1, VDAC2, PGGT1B, SCARF1, PLEKHM1, TOMM22, ZNF285, GNL3L, SNRPC, H3C13, RPP40, ATP5MG, ERCC2, ZCRB1,
LIMS4, MIXL1, PMF1, H1-2, NELFE, SFSWAP, TCEAL3, MPRIP, GTF3C3, ACTR6, EXOSC8, RIC1, SHQ1, SDHC, LLPH, ACAP2, DPPA3, RPS29, AKR1B15, ZC3H13, EIF4B, FAM133B, PTTG1, RABL3, UTP4,
SRPRA, UBE2V1, LCE5A, IFNAR2, MCTS1, VPS35, CCNB1IP1, SLC25A38, TIPIN, PARK7, MED18, TLK2, MED8, TINF2, SOFU1, H2BC15, RAB1B, LGALS9, MRPL35, NOC4L, ALDH9A1, SCG5, POTEI, TRRAP, DAP,
MEAF6, LGALS9C, ACTR8, GSTA5, VEZT, SBNO1, KPNA4, POLQ, ILF3, HSD3B1, RAB28, RPS10, PIK3CB, MRTO4, SCAF1, CD3D, NDST1, TBCB, BTAF1, GPNMB, PSG2, H2BC6, SLC25A41, ARHGAP11B, ZC3H18,
ABHD15, ISLR2, CENPP, HMGN2

Screen: Cell-essential genes in D-542MG
Genes with a Scaled Bayesian Factor (BF) greater than 0 were identified as fitness genes (hits) for this cell line in this CRISPR screen. The modified BAGEL analysis computed gene-level BFs by the sgRNAs by averaging them instead of summing them. A 5% FDR threshold was used.
Cells: D-542MG (Glioblastoma Cell Line)
Setup: Timecourse, 14 Days
Phenotype: cell proliferation
